BRD-K43389698_BMS-387032_BT20_24_h_1.11_um
Homo sapiens, Harmonizome dataset LINCS L1000 CMAP Signatures of Differentially Expressed Genes for Small Molecules

Set type: small molecule perturbation
Association: gene-small molecule associations by differential expression of gene following small molecule perturbation
Measurement: gene expression by L1000 assay

Increased expression (110):
- 1060P11.3
- AAMDC (adipogenesis associated Mth938 domain containing)
- AGT (angiotensinogen)
- ALB (albumin)
- ALDH5A1 (aldehyde dehydrogenase 5 family member A1)
- ALG13 (ALG13 UDP-N-acetylglucosaminyltransferase subunit)
- ALG8 (ALG8 alpha-1,3-glucosyltransferase)
- AMBP (alpha-1-microglobulin/bikunin precursor)
- ANKRD36B (ankyrin repeat domain 36B)
- ARB2A (ARB2 cotranscriptional regulator A)
- ASNS (asparagine synthetase (glutamine-hydrolyzing))
- ASPN (asporin)
- ATP2B1 (ATPase plasma membrane Ca2+ transporting 1)
- BCL2L1 (BCL2 like 1)
- BEX3 (brain expressed X-linked 3)
- C5AR1 (complement C5a receptor 1)
- CCL20 (C-C motif chemokine ligand 20)
- CCN2 (cellular communication network factor 2)
- CERS6 (ceramide synthase 6)
- CFB (complement factor B)
- CHI3L1 (chitinase 3 like 1)
- CHL1 (cell adhesion molecule L1 like)
- CLEC7A (C-type lectin domain containing 7A)
- COL11A1 (collagen type XI alpha 1 chain)
- COXFA4L2 (cytochrome c oxidase hypoxia associated subunit FA4L2)
- CPD (carboxypeptidase D)
- CPE (carboxypeptidase E)
- CTTN (cortactin)
- CXCL8 (C-X-C motif chemokine ligand 8)
- CYBB (cytochrome b-245 beta chain)
- CYFIP2 (cytoplasmic FMR1 interacting protein 2)
- CYP2J2 (cytochrome P450 family 2 subfamily J member 2)
- CYP51A1 (cytochrome P450 family 51 subfamily A member 1)
- DMXL2 (Dmx like 2)
- DUSP2 (dual specificity phosphatase 2)
- EGR1 (early growth response 1)
- ENO2 (enolase 2)
- EREG (epiregulin)
- F12 (coagulation factor XII)
- FAM13A (family with sequence similarity 13 member A)
- FCER1G (Fc epsilon receptor Ig)
- FCN1 (ficolin 1)
- FLRT2 (fibronectin leucine rich transmembrane protein 2)
- FOXO4 (forkhead box O4)
- FRY (FRY microtubule binding protein)
- FST (follistatin)
- GAGE3
- GC (GC vitamin D binding protein)
- GLUL (glutamate-ammonia ligase)
- GOLGA8A (golgin A8 family member A)
- GOLGA8B (golgin A8 family member B)
- GPM6A (glycoprotein M6A)
- GSAP (gamma-secretase activating protein)
- GUSBP3 (GUSB pseudogene 3)
- H1-2 (H1.2 linker histone, cluster member)
- HCLS1 (hematopoietic cell-specific Lyn substrate 1)
- HLA-DQA1 (major histocompatibility complex, class II, DQ alpha 1)
- HP (haptoglobin)
- ID4 (inhibitor of DNA binding 4)
- IFRD2 (interferon related developmental regulator 2)
- IGFBP3 (insulin like growth factor binding protein 3)
- LTBP1 (latent transforming growth factor beta binding protein 1)
- LYN (LYN proto-oncogene, Src family tyrosine kinase)
- LYZ (lysozyme)
- MDFIC (MyoD family inhibitor domain containing)
- MXRA7 (matrix remodeling associated 7)
- NEAT1 (nuclear paraspeckle assembly transcript 1)
- NELL2 (neural EGFL like 2)
- ORM1 (orosomucoid 1)
- PCK1 (phosphoenolpyruvate carboxykinase 1)
- PGGHG (protein-glucosylgalactosylhydroxylysine glucosidase)
- PLCB1 (phospholipase C beta 1)
- PLEKHB1 (pleckstrin homology domain containing B1)
- PPBP (pro-platelet basic protein)
- PRKAR2B (protein kinase cAMP-dependent type II regulatory subunit beta)
- PRKCB (protein kinase C beta)
- PTN (pleiotrophin)
- RBP4 (retinol binding protein 4)
- RELN (reelin)
- SAMSN1 (SAM domain, SH3 domain and nuclear localization signals 1)
- SATB2 (SATB homeobox 2)
- SCD (stearoyl-CoA desaturase)
- SDC2 (syndecan 2)
- SELENOP (selenoprotein P)
- SERPINA1 (serpin family A member 1)
- SERPINA5 (serpin family A member 5)
- SERPINE2 (serpin family E member 2)
- SGCB (sarcoglycan beta)
- SLC39A6 (solute carrier family 39 member 6)
- SMYD2 (SET and MYND domain containing 2)
- SNRNP70 (small nuclear ribonucleoprotein U1 subunit 70)
- SRPRA (SRP receptor subunit alpha)
- STC1 (stanniocalcin 1)
- STEAP1 (STEAP family member 1)
- STK10 (serine/threonine kinase 10)
- STK38L (serine/threonine kinase 38 like)
- SULF1 (sulfatase 1)
- SYBU (syntabulin)
- TF (transferrin)
- TGFB1 (transforming growth factor beta 1)
- TGOLN2 (trans-golgi network protein 2)
- THBS1 (thrombospondin 1)
- TIMP3 (TIMP metallopeptidase inhibitor 3)
- TM7SF2 (transmembrane 7 superfamily member 2)
- TMEM259 (transmembrane protein 259)
- TPP1 (tripeptidyl peptidase 1)
- TRA2A (transformer 2 alpha homolog)
- TSPAN7 (tetraspanin 7)
- TYROBP (transmembrane immune signaling adaptor TYROBP)
- VEGFA (vascular endothelial growth factor A)

Decreased expression (104):
ADGRG6, AGTR1, AKR1B1, AKR1B10, ALDH1A3, APOBEC3B, ARHGAP29, ARID4B, ARNT2, ASPM, ATMIN, AURKA, BASP1, BLCAP, CBR3, CCNA2, CCNB2, CCNF, CD24, CDC20, CDC25B, CDH1, CDH3, CENPA, CKS2,
CLTA, COA3, COTL1, CSE1L, CYP1B1, DLK1, DNAJB1, EFHD1, ELF5, ERBB2, FGFR2, FZD7, GABRP, GATA3, GNA11, H2AX, H2AZ1, HMOX1, HOXC6, HSPA1A, HSPA8, IGFBP6, IGSF3, JUP, KARS1,
KAZN, KLK5, KRT14, KRT15, KRT17, KRT7, LGALS3BP, LIMA1, LPAR1, MALL, MELK, MMP7, MSMB, MYO1E, MYOF, NET1, NR2F6, NUP62, PCNA, PLK1, PLPP3, PROM1, PSMB8, PSMD11, PUF60,
RAD23B, RAE1, RARRES1, RNPS1, S100A6, S100A7, SLPI, SOBP, SPOCK1, SQSTM1, TACSTD2, TBL1XR1, TCF7L1, TFAP2C, TIMM9, TLE4, TOP2A, TRAPPC3, TRIM29, TUBB3, TUBB4B, TXLNA, TXNRD1, U2AF1, UBE2C,
USP22, VCP, VGLL1, WDR82
